CPC015 MCF7 6H-scriptaid-10.0
Homo sapiens, Enrichr library LINCS L1000 Chem Pert

Set type: genes differentially expressed after treatment with a drug or compound
Resource: https://clue.io/

Up-regulated or higher (43):
CD3E MAP3K4 GRIP2 CACNA1D CAT ARID1A CCNA2 CCNA1 IL22RA1 ZNF862 HSPH1 DDX52 BEST2 ISOC1 ATP6V1D ARTN DCHS2 GTF2H3 DSG2 CGREF1 ZNF91 DENR RIPOR1 GHR ARL4C
CA12 CDO1 GADD45A NOTCH1 APOE CRISP1 GINS3 DDR1 VCAM1 ARHGAP28 CAPN9 ALDH18A1 FST CIB2 IGHM MELK AQP4 DLEC1

Down-regulated or lower (12):
ARHGAP32 ARHGEF17 CCHCR1 CUL9 DOCK6 EYA2 FBXO42 GAL GNPAT HFE LINC01565 OPLAH
